Gene list: Lornoxicam
Species: Homo sapiens
Database: Enrichr library LINCS L1000 Chem Pert Consensus Sigs
Set type: genes differentially expressed after treatment with a drug or compound
Resource: https://maayanlab.cloud/sigcom-lincs/#/Download

Up-regulated or higher (244):
ABAT, ABCF1, ACE2, ACVR1, ADGRA3, ALDH7A1, ALDOB, ANK2, ANPEP, ARG2, ASAP2, ATP2A3, ATP2C1, B4GALT3, BAG2, BASP1, C2CD5, CA2, CAST, CCDC86, CCL19, CD40, CD44, CDC20, CDC25B,
CDK2AP2, CEACAM7, CENPE, CFB, CHD7, CHKA, CHN1, CKS2, CLDN1, CLTB, COL11A1, COL1A1, COL3A1, COL9A2, CP, CRABP2, CRIP1, CRKL, CRY1, CSGALNACT1, CSK, CSRP2, CTSB, CTSV, CXCL1,
CXCL13, CXCL2, CXCL3, CXCL6, CXCL9, CXCR4, CYCS, DCUN1D4, DDX10, DIO1, DMTF1, DNAJC6, DNMT1, DSP, DTX4, DUOX2, DYNC1I1, EHF, EIF2AK3, ENPP2, ENTPD4, EXT1, EZH2, EZR, F3,
FABP1, FABP4, FAM13A, FAM168B, FGL2, FHL1, FOLR1, FRZB, FTH1, GALNT3, GOLM1, GRB7, GRIA2, GSDMB, GSPT1, HACD2, HECA, HIC2, HMG20B, HMGN3, HNRNPH3, HOXA10, HSPB1, HSPH1, IER5,
IFRD1, IL13RA1, IL13RA2, IL6, IMP4, INPP4B, IVNS1ABP, JCHAIN, KAT2B, KCNJ16, KCNN4, KIF5C, KLHL2, KLHL23, KRT23, KRT7, L1CAM, LGALS1, LGR4, LIPG, LMO3, LSM5, LSS, LUM, MAMLD1,
MAN1A2, MAPKAPK5, MATN2, MBNL2, MBOAT7, ME3, METRN, MLLT3, MMP3, MSRA, MYBL1, MYC, NAV2, NCK1, NECTIN3, NID2, NME4, NOAZFP, OGFRL1, OLFM4, PAM, PAX5, PAX6, PBXIP1, PCK1,
PCP4, PCSK2, PDCD4, PDE10A, PDE1A, PDGFC, PDGFRA, PDK4, PDZK1IP1, PDZRN3, PEG10, PGF, PHF10, PHLDA2, PI3, PID1, PIK3R1, PILRB, PIP4K2A, PITX1, PKP4, PLA2G4A, PLAC8, PLCL2, PLXNC1,
PMP22, PNN, POU2AF1, PPIC, PPP1R14B, PRKAR2B, PROM1, PRP4K, PYGL, RARRES1, RND3, ROCK2, RPL10, RPP38, RTN1, S100A7, SAP30, SATB2, SDC1, SERPINE2, SFN, SFRP1, SGCE, SHOX2, SI,
SLC25A13, SLC26A3, SLC27A6, SLC35A3, SLC5A6, SLCO4A1, SMARCA4, SNAP25, SOCS2, SOD2, SORBS2, SOX9, SPAG1, SRRT, SSB, SSBP2, STK25, STMN2, SVIL, SYNM, SYPL1, TBCD, TCF7L1, TCF7L2, TFRC,
TG, TGFBR2, TMEM131L, TMEM45A, TNC, TNF, TPD52L1, TRIM2, UAP1, UBE2C, UCP2, VPREB3, VTCN1, ZC3H12A, ZEB1, ZFP36L2, ZMYM2, ZNF318, ZNF692

Down-regulated or lower (246):
ABCA12, ABCG1, ABCG2, ABHD2, ABHD4, ABHD6, ACP5, ADCY2, AEBP1, AGR2, AK4, AKAP12, AKR1B10, ALDH1A2, ALOX5AP, AMIGO2, ANXA2, ANXA4, ANXA6, AP2B1, APOBEC3G, AQP3, AQP4, ASH2L, ATF5,
ATP1B2, BGN, BNIP3, BTG1, C1R, C4BPA, CA12, CADM1, CAPNS1, CCNA1, CD200, CD248, CD69, CD93, CDC42, CDH5, CDK14, CEACAM6, CEMIP, CHAC1, CIRBP, CLDN10, CLEC11A, CLEC2B, CLEC5A,
COL4A1, COL4A2, COL5A1, COLEC11, COLEC12, COPS7A, COPZ2, COXFA4L2, CPA3, CPB1, CSRP1, CST3, CTSZ, CX3CR1, CYB5A, DACT1, DDB2, DEFB4A, DHCR24, DHCR7, DHRS3, DLC1, DLD, DLST, DMAC2L,
DNAJC12, DNAJC7, DOK5, DYNLRB1, E2F2, EDNRA, EHD2, EMP2, EMX2, ENG, ERAP2, ERG28, ESD, ESR1, F8, FABP7, FAM234B, FCER1G, FERMT1, FEZ1, FGFR1, FGFR4, GADD45A, GATM, GDF15,
GFPT2, GLIPR1, GNA11, GNLY, GPC3, GPER1, GPR137B, GPX2, GSTA4, GSTZ1, GULP1, GZMB, HERC6, HOMER3, HOPX, HOXA5, HOXB2, HOXB7, HOXC6, HP, HPGD, HS3ST1, HSD11B2, HSPB8, IFI27,
IFI35, IL36G, IRS2, KDM5A, KIAA0753, KLK10, KLK6, KRT18, KRT2, LACTB2, LAIR1, LDB2, LDHA, LPXN, LYN, MAFB, MAGEA12, MAGEA3, MAGEA6, MAP1LC3B, MELK, MKNK1, MMP1, MRPL39, MS4A4A,
MSRB1, MTUS1, NDN, NFAT5, NLRP2, NPTX2, NR2F2, NREP, NRXN3, OAS1, OAS3, OLFML3, P2RX4, P3H2, PCDH9, PCNA, PCSK5, PDPN, PEG3, PGC, PHLDA3, PLLP, POLE2, POLR2I, PRAF2,
PRF1, PROCR, PRUNE2, PSMA1, PTGIS, RAB25, RAB31, RALA, RARRES2, RASL11B, RETREG1, RETREG3, RNASE6, RNASET2, RPA2, RPS4Y1, RPS6KA2, RTP4, SCCPDH, SCNN1A, SCYL3, SELL, SFRP4, SFTPA2, SFTPD,
SIPA1L1, SLC2A5, SLC35A5, SLC47A1, SLC7A11, SNX10, SORD, SPON2, SQOR, TARP, TBCB, TBCE, TBX2, TBXA2R, TCF4, TFPI, TFPI2, THBS2, TIE1, TMEM14A, TMEM260, TOX3, TPM4, TPSAB1, TPSB2,
TRAM1, TRIM13, TSC22D1, TSNAX, TSPAN31, TSPAN5, TSPAN7, TYROBP, UBR7, UGCG, UQCRC2, VAMP5, VAT1, VSIG4, WDTC1, WIF1, WT1, YWHAE, ZFPM2, ZNF589, ZW10
